Organism: Homo sapiens
Source: Harmonizome dataset LINCS L1000 CMAP CRISPR Knockout Consensus Signatures
Set type: gene perturbation
Association: gene-gene associations by differential expression of gene A following perturbation of gene B
Measurement: gene expression by L1000 assay

Increased expression (250):
RPS4Y1, IFI6, CCN2, IFITM1, ISG15, HPRT1, IFI27, SRC, IFITM3, STK10, IFITM2, RPL36, HOPX, CCNB1IP1, GUSBP3, NPIPB3, DMAC2L, EIF5, SPRED2, SNHG32, CDH2, CXCL8, EEF1D, RPL26L1, TIMM8B,
LRRN3, S100B, MX1, INHBA, TSPAN13, PIN1, IFI44L, VDAC1, ECM1, IFIT1, AHCY, KLF6, IRF7, JPT1, RUBCNL, CDC42, REG1A, CD320, RPL36AL, RPL14, ID3, NDUFA7, RAB32, ATP5MC2, FAM171A1,
SKAP1, ATP5PD, ERGIC3, PUF60, PSMB8, GPX1, BPHL, UFM1, PHYH, CIAPIN1, RPS5, REEP5, FLRT3, ENOPH1, LYZ, SORBS3, RPS14P3, DACH1, GNAS, RPL35, PLK1, LAMP5, HMGCS1, CSTA, PSAT1,
ACYP2, EIF4EBP1, MARCKSL1, GINS2, NPM1, NDUFB1, KRT10, TMEM230, SELL, BTG3, EGR1, POLE2, RAN, PCNA, MRPL23, C19orf53, SCAND1, HSD11B2, MRPS33, CCNG2, DDIT4, MRPS16, VIM, SSR4, RBBP4,
CFLAR, RPP40, CEMIP, CGRRF1, POLR2L, DDIT3, YWHAB, KDM5D, SLC35F2, ERAP2, EMX2, EIF2S2, CDKN3, MZT2A, HSD17B8, MAMLD1, CXCL3, PGGHG, LYRM4, BARD1, ZMAT3, PCOLCE, ABHD17A, NEBL, TNC,
CENPE, SEC61B, ZNF44, TCF7, CKS2, LGALS1, CXCL5, GPX7, SERPINB2, MSX1, REG1B, KCNN2, CCDC85B, KIF3B, CRK, NUTF2, DDX39A, LMCD1, RALY, TKTL1, ZNF91, AKTIP, PTGS2, CDCA4, PCLAF,
AKIRIN1, HNRNPF, NPRL2, RETREG1, ZNF652, ARID4A, AMZ2, MLF1, DECR2, UBR7, ADK, CRYL1, RBM3, SCD5, TXNL4A, EPCAM, RNASET2, CRIP1, RTRAF, PTGDS, ZNF430, DKK1, SDHAF3, TNFRSF12A, FKBP11,
SEMA3B, H1-10, YIPF5, HTR2B, CCR7, FSTL1, ZKSCAN1, ATP5MG, SRPRB, LSM7, RSL24D1, OSER1, GPR171, SLC27A2, SLC39A4, PIGP, PRKCZ, HERC6, COMMD3, EIF2S3, COX5A, LYRM2, SELENOT, GPX4, NDUFAB1,
SIGIRR, PTCH1, DEFB1, COMP, GMFG, ASNS, GSTA4, MAL, RAB11FIP1, TAF10, ID2, GNB2, PKIG, CBFB, HNRNPL, ACAA2, PRSS3, SLC1A1, OAS1, ZNF426, PSMA7, TAF1D, ATP8B1, RPS27L, ZNF721,
REG3A, IL18, SLC25A6, SSR3, CXCL1, SNRPD1, SAP30BP, CTSG, STK17A, MXRA7, CFAP20, PPFIBP2, NUBPL, IL1A, TPX2, RGS1, PPP1CA, CD48, ZNF277, PCK1, EFCAB11, GTF2H3, SLC4A4, CXCL2, MRPL17

Decreased expression (249):
RTN2, ARNT2, SFRP1, FABP4, MEIS2, SEMA3C, KRT23, SYNM, DPYSL3, APOD, GPNMB, PBX3, TFAP2C, KRT19, CD9, FKBP4, CYP1B1, NTRK2, XIC, C2CD5, IGF2BP3, CAMSAP2, DCLK1, NOTCH2, DPYD,
DLK1, ACTG2, SCGB2A2, TMEM158, SOCS1, NIBAN1, PBX1, CFH, NBPF10, FBLN1, SLC27A3, IGSF3, CAV1, MLLT11, FGL2, TGM2, DES, CTNNAL1, PDGFRA, TNS1, SCGB1D2, PDE2A, MAOB, SRD5A1, CD40,
NLGN4X, PPP2R5E, ORC1, PALLD, PDGFRL, OGN, MCTP1, PTGIS, SPOCK1, DNAJA3, CRISP3, KRT15, PLAAT4, COL14A1, GSDME, CSDE1, NACC2, ZBTB16, ZFPM2, PLA2G4A, CD58, FXYD3, TMEM176B, PLPP3, MFHAS1,
RPIA, CRABP1, MRTFB, STEAP3, MXI1, UGDH, CCL8, TFRC, NELL2, CCN5, IGFBP4, RTN1, MYOF, HSPB8, DHRS2, KRAS, EFEMP1, NCOA3, TACSTD2, PTDSS1, WASF1, IGFBP5, SVIL, MTERF3, DST,
NIT1, PMP22, KRT13, GALNT7, APOB, ALB, CP, CLIP3, STK3, PUDP, SMARCA2, SDCBP, VTCN1, ST13, IDO1, CLU, MET, EPHA4, MMP2, TENT4A, ADCY1, FBP1, MLPH, TFAP2A, IKBKE,
HEATR1, AQP1, ABL1, RECK, ANK2, TPBG, ANPEP, SELENBP1, SLC43A3, LY96, MEST, MAOA, UBE3B, SLIT2, IL1R1, ABCC4, EPHX1, RNF115, LRRC17, TM9SF3, MKRN1, SLC7A8, UBA1, IGFBP1, RXRA,
PDZRN3, STS, DCX, SIRPA, INTS8, SLC2A3, ACKR1, GRB7, TGOLN2, KCNJ2, IRS1, CD163, ZBTB18, HSD17B6, CAMKK2, SLC6A8, ACSL3, MAPK1, MFAP4, PRRC2C, HDGF, SGCE, SGK1, SSPN, TMED5,
FECH, SRPX, CRYBG1, KLF4, GREB1, SUN1, PEG3, SLC2A1, HIPK1, PRKAR2B, SLAMF8, WNT5A, CXCL9, ZNF395, CLIC2, PLTP, ICMT, CHST1, SCGB2A1, FAM120A, VPS13B, SLC25A24, ACTR1A, C1R, DDX3X,
FHOD3, NUAK1, GMPR, ATP2A2, OS9, TOR1A, GEM, TLN1, SUSD4, CRIM1, AKR1C2, ZC3H11A, ZEB1, MYBPC2, SOBP, TMT1A, MITF, NUCB1, SLC27A6, PAEP, MN1, WNK1, NFASC, SORBS2, CFD,
PDLIM3, CRKL, STC2, CISD1, MFAP5, COLEC12, PIP, TPD52L1, RTN4, ABCG2, ADGRL4, CD44, IDH1, XPO7, NUCKS1, TNXB, SMC1A, DCBLD2, KANK2, CD1E, A2M, GPC3, APLP2, PDE4A

Gene set: FGR
FGR proto-oncogene, Src family tyrosine kinase. This gene is a member of the Src family of protein tyrosine kinases (PTKs). The encoded protein contains N-terminal sites for myristylation and palmitylation, a PTK domain, and SH2 and SH3 domains which are involved in mediating protein-protein interactions with phosphotyrosine-containing and proline-rich motifs, respectively. The protein localizes to plasma membrane ruffles, and functions as a negative regulator of cell migration and adhesion triggered by the beta-2 integrin signal transduction pathway. Infection with Epstein-Barr virus results in the overexpression of this gene. Multiple alternatively spliced variants, encoding the same protein, have been identified. [provided by RefSeq, Jul 2008] (NCBI Entrez Gene Database, 2268)
Link: https://ncbi.nlm.nih.gov/gene/2268
